Organism: Homo sapiens
Source: Harmonizome dataset DeepCoverMOA Drug Mechanisms of Action
Set type: drug perturbation
Association: gene-small molecule associations by differential expression of gene following small molecule perturbation
Measurement: protein expression by mass spectrometry

High expression (100):
PAH, APOB, APOE, LAPTM4A, TMEM59, ITM2B, NDFIP1, AREG, TNFSF9, FGFBP1, ITM2C, APLP2, HMGCR, TNFRSF10B, NCOA4, TMEM248, SPINT2, SLC16A6, MAP1LC3B2, NR4A2, APP, LRP10, SCD, NPDC1, NDFIP2,
TNFRSF10D, NBR1, GINM1, TAX1BP1, CLK1, IFNGR1, LDLR, EREG, SQSTM1, PSAP, FDFT1, CTSL, IL13RA1, RNF149, SERINC3, TNFRSF21, TNFRSF1A, HMGCS1, RNF130, B4GALT5, ELOVL6, SDC4, TMEM185B, IL6ST, PCSK9,
SQLE, OSMR, TMUB1, ZNF624, LTBR, F5, HGFAC, GDF15, CLDND1, FGFR4, LPIN1, SLC38A2, ADGRG1, CALCOCO2, HMOX1, CCPG1, SERINC1, MSMO1, BMERB1, LRP11, PDCD4, KMT2C, IL10RB, IGSF8, GRN,
CDKN1A, FN1, SLC7A11, TMEM200A, HS6ST2, BMPR1A, ACSS2, F13A1, ACVR1B, PLD3, SLC20A1, TNFRSF12A, SLC26A11, UGCG, PTPRS, SERPINB8, LRIG2, FAT1, IDI1, CYP51A1, CD55, HRH1, KMT2B, PTPRF, ATF3

Low expression (99):
CCNA1, PTTG1, RRM2, CDC20, POLQ, PCLAF, TK1, MPHOSPH9, GMNN, ZMYND19, ANLN, CCNA2, CLSPN, C9orf40, CDC6, CCNB1, UBE2C, CCNE2, TPM2, RAD51AP1, CCNF, BUB1, SKP2, WSB2, FBXO5,
TYMS, PRR11, DONSON, CDC25B, EXO1, PLK1, MYBL2, DTL, E2F7, RFLNB, TRIB1, G2E3, TPX2, HPCAL4, KIF22, SCARA3, KIF18A, WDR76, RAD54B, TTK, DLGAP5, CTNNAL1, NDRG2, CDC7, MCM8,
SLBP, GLA, AEN, CENPF, CTSZ, UHRF1, AURKA, DYNLT2B, TACC3, TOP2A, BRIP1, SPDL1, CCDC138, OBI1, MCM10, CDCA7, SMTN, ESCO2, WEE1, RHOBTB3, CDCA5, ECT2, ENC1, CENPM, PSRC1,
SAPCD2, KIF11, USP37, UBE2T, ZNF296, PTMA, CIT, PBK, PARPBP, REEP1, TCF3, NES, ATAD5, GTSE1, HELLS, MTFR2, SGO1, CSRP2, CCDC170, GSE1, FAM111B, UCK1, CCNB2, SACK1D

Set: NVP-BSK805
Link: https://pubchem.ncbi.nlm.nih.gov/compound/46398810
